Set: Insoluble Proteins Enriched In Cortex Of 5 Wk R6/2 Mice Vs WT PMID29166617
Species: Mus musculus
Database: Enrichr library HDSigDB Mouse 2021
Study: PMID:29166617
Set type: gene signatures collected for Huntington's disease research
Resource: https://www.hdinhd.org/

Genes (13):
- Tatdn2 (TatD DNase domain containing 2)
- Stmn3 (stathmin-like 3)
- Nid1 (nidogen 1)
- Cse1l (chromosome segregation 1 like)
- Slc25a22 (solute carrier family 25 (mitochondrial carrier, glutamate), member 22)
- Nipa1 (non imprinted in Prader-Willi/Angelman syndrome 1 homolog (human))
- Nf1 (neurofibromin 1)
- Tufm (Tu translation elongation factor, mitochondrial)
- Tanc2 (tetratricopeptide repeat, ankyrin repeat and coiled-coil containing 2)
- Eif4a1 (eukaryotic translation initiation factor 4A1)
- Exoc4 (exocyst complex component 4)
- Ddx24 (DEAD box helicase 24)
- Csnk1a1 (casein kinase 1, alpha 1)
